LJP008 A549 24H-garcinol-1.11
Homo sapiens, Enrichr library LINCS L1000 Chem Pert

Set type: genes differentially expressed after treatment with a drug or compound
Resource: https://clue.io/

Up-regulated or higher (2):
- ATF3 (activating transcription factor 3)
- IFI44L (interferon induced protein 44 like)

Down-regulated or lower (9):
CDH3, KRT6A, MT1E, MT1X, PEG3, SFRP1, SLC6A14, SPRR1B, TCN1
